Organism: Homo sapiens
Source: Enrichr library LINCS L1000 Chem Pert Consensus Sigs
Set type: genes differentially expressed after treatment with a drug or compound
Resource: https://maayanlab.cloud/sigcom-lincs/#/Download

Up-regulated or higher (249):
ABCC3, ABCC4, ACAT2, ACLY, ACSL3, ADD3, ADK, AGTR1, AHR, AK4, AKR1C2, ALDOC, ALOX5, ANPEP, ANXA1, ANXA2, ANXA5, ARHGEF3, ARID5B, ASCL1, ASPH, ATF3, ATXN1, BASP1, BCAT1,
BEX1, BHLHE40, BHLHE41, BNIP3, C5AR1, CADPS2, CALB1, CANX, CARMIL1, CAST, CCN3, CD86, CDH2, CEACAM5, CEACAM6, CEMIP, CETN2, CFB, COLEC12, CP, CPE, CRABP2, CUTA, CXADR, CXCL8,
CYP1A1, CYP1B1, CYP4B1, CYP51A1, CYTL1, DCLK1, DCUN1D4, DDIT4, DHCR24, DHCR7, DIPK1A, DMXL2, DNAJB9, DNAJC6, DUSP2, DUSP3, DUSP5, E2F2, EAPP, EBP, EDNRB, EGR2, ELOVL6, ENO2, ENTPD1,
EPS8, ERG28, ERO1A, EVI2A, F5, FABP1, FADS1, FADS2, FAIM, FCGBP, FCGR2A, FCGR2B, FCGR2C, FDFT1, FDPS, FERMT1, GABRE, GATM, GDF15, GNAI1, GNPDA1, GOLGA8A, GOLT1B, GPD1L, GPNMB,
GPR137B, GRAMD2B, GRB7, GRIA2, GSTA1, HBEGF, HERPUD1, HEXB, HK2, HMGCR, HMGCS1, HNMT, HSD17B7, HSPA6, HSPA8, HTATIP2, IDH1, IDI1, IER3, IGFBP5, INSIG1, INSIG2, ITPRID2, JAG1, KCNJ16,
KCNN4, KDM3A, KYNU, L1CAM, LDLR, LGALS3, LIMA1, LIMCH1, LIPA, LMBRD1, LRP4, LSS, LYPD1, MAF, MAFB, MAL, MAPK6, MARCKS, MARCKSL1, MDK, MEIS1, MMD, MRPS16, MSMO1, MT2A,
MXI1, NCF2, NEBL, NELL2, NEU1, NGRN, NPL, NPTX2, NR4A1, NR4A2, NSDHL, NTRK2, OAT, OLFM1, OSBPL10, P4HA1, PAH, PANK3, PCNA, PCOLCE2, PDGFC, PDK1, PER3, PHLDA1, PHLDA2,
PI3, PIR, PITPNC1, PLA2G4A, PLAT, PNPLA3, PRKCA, PRUNE2, PTGS2, PTPRN2, PTPRZ1, QPCT, QPRT, RAP2A, RDH11, RGS1, RNF128, RNF13, ROBO1, RRAGD, RRS1, SC5D, SCD, SCG3, SEC14L1,
SEMA3C, SLC25A13, SLC2A3, SLC37A4, SMAD3, SMS, SNAP25, SOBP, SORD, SORL1, SOX9, SPARC, SPINK1, SPOCK1, SPTSSA, SQLE, SQSTM1, SREBF2, ST6GAL1, STEAP1, SYT11, TF, TFRC, THBS1, TIPARP,
TM4SF1, TM7SF2, TMC5, TMEM243, TMEM97, TNC, TNFSF10, TOX3, TPP1, TRAPPC3, TRIB2, TSPAN8, TUBB2A, TUBB2B, UCHL1, UCP2, VAT1, VDR, VEGFA, WEE1, WIPI1, WLS, ZIC1, ZNF217

Down-regulated or lower (246):
GRB14 F2RL1 SERPINB9 FRS2 ELK3 BABAM1 MICALL1 MBP TTC39A PPP1R14B U2AF1 NKG7 CNPY3 AEBP1 ANGPTL2 GUCY1A1 CKM AKAP8L INPP5A P3H2 BCL11A RBM4 CYP46A1 BCR PRDX6
KRT14 MYLK UPF1 ADA ABCB1 GZMA MYH10 KRT8 ZSCAN18 CHPT1 ALOX5AP DNMT3B NNMT PLXND1 TFF1 ZNF264 CD81 IL18 CD99 FSTL1 ENPP2 TBL3 AKAP13 NR3C1 PTGDR
DNTT C1QA NUTF2 TBCD DLGAP5 DNTTIP2 GJA1 RAP1GAP2 ATP2B4 TNFSF4 LAPTM5 CILP LSM5 ENPEP CA2 PRKCB RAB40B TTN PLBD1 SOD2 ITGAE RAPGEF2 PLAAT3 VDAC3 TCF4
CPM ACTN4 MT1M CDC20 GATA6 PDGFRA METTL22 PKP2 IL7R KLK10 DNM1L ALDH2 EIF5A RGS2 PLAC8 AP2S1 REXO2 RHOD NCOA1 CD2 KIF20A ABCA1 CCL19 ACTN1 NDUFA3
TPM4 RPL36 MAOA SOCS2 TPD52L1 EHD2 HNRNPL VWF CTSG DHDDS PFKL HOPX CELF2 GBP1 NOTCH1 TIMM13 MZB1 ADIRF NDUFV1 CRYAB HSPB1 TNNC1 NID2 LTF PRKCZ
ELP5 GNLY PRF1 PRC1 RCAN1 CHERP PLIN1 GPX1 BLNK IMPA2 POLR2I DNAJA3 TSPAN13 CREB1 CD34 VTCN1 TARP RIPOR2 HLA-DQA1 MAP7 TPX2 NES TNFRSF1A FAS BAD
COL4A6 C1QB ZEB1 IGHMBP2 MRPS2 MMP9 P2RY14 MLXIP IDH3A MB UBE2S DDI2 SERPING1 FLT3 EFNB2 RARRES2 XAF1 JCHAIN LRRC40 CA12 DLK1 TIMM22 BRD4 TAX1BP3 IL32
TCL1A IGFBP4 IKZF1 CAV1 SCAF4 FLNB ABCA8 CXCL9 ZNF22 EIF3B DDX39A LMNB2 COL6A2 GAS6 LARS2 RHOH ANP32E MBOAT7 VAMP1 NCBP3 GAL TGFB1 WASHC4 AP2B1 BSG
SPON2 PSG5 LAMA4 SELENOW CXCL13 MYB MAPKAPK2 GZMB TRIM28 IDO1 STK25 GPX3 CCDC92 WDR1 ZNF329 BMP2K SUCLG1 RABGAP1L ELOB MSRB2 SPARCL1 KRT19 AK1 THY1 CD53
IRF8 SERPINF1 GFOD1 RAB11FIP2 PPP1R1A PXDN NXN PPP2R1A GAB2 NUSAP1 MXRA7 SMIM7 RGS5 CA3 RAD23A IGLL1 YBX3 LAMB1 ELANE CFLAR RUVBL2

Set: Tetrindole
